Organism: Homo sapiens
Source: Enrichr library RNAseq Automatic GEO Signatures Human
Set type: genes differentially expressed between conditions of a GEO RNA-seq study

Up-regulated or higher (250):
PREP COL18A1 ZNF552 GTF2IRD1 TRAF7 SAMD4A GTF2I CANT1 GRAMD1B PROM1 CEACAM1 TMSB4X VASP PRKACB CDH1 INPP5D SLC45A4 LGMN REPIN1 CPNE2 PARM1 CHRM3 CDKN2A EHD2 ST3GAL4
RP11-278L15.6 NEBL B3GALT5 ST6GAL1 LLGL2 DNAJC15 AQP3 FYN KLK10 ARHGAP45 ADRA2A RAB40C B4GALT1 BUD23 NPDC1 TNFAIP2 GPT BAIAP3 HCAR1 PLCD3 SGSM3 PAPSS2 CAPN9 TMC5 S100A4
RPS2 KLK11 SNCG B3GNT3 PGGHG IRAK1 TELO2 TM4SF4 KLHL3 PPP1R9A PLAAT4 CTSE RINL HOXC4 PRPF6 MYOF PTK2 ROR1 NSUN5P1 GNAS SLC4A2 STEAP1 GLIS3 FHDC1 DERL1
PCSK9 AQP5 NOXO1 MYLK HOXB5 GLYR1 LIME1 MUC5AC MROH1 ROGDI HOXB6 FAM3D JADE2 PTK7 PKMYT1 SH3BP4 GREP1 MDH2 EGLN2 AQP2 WDR90 TESC NAPA FCHO1 TP53I11
RPA1 AKR1E2 THSD4 PRR5L TNFRSF11A CKAP4 POU2AF2 RHOT2 CREB5 MMRN2 TRAPPC9 PTOV1 ANKRD29 MYRF WFS1 MCAM MAP4 PIAS3 FAM107B FGFR2 DENND2B FAM234A TRPS1 ECI1 PTPRJ
MICAL2 LRATD2 GLG1 CD24 CDT1 PLD1 PPP5C PTK6 ADAM8 PGAP6 WASHC5 GASK1B KCNN4 SLC16A7 ALDH3B1 DENND3 HAGHL PLIN2 PXN SP140L SOX8 ATP1B1 SPNS2 ABR RASSF10
PTPN13 STEAP2 TRAP1 ANO1 RHOBTB3 VSIG1 MZF1 PPDPF KANK1 MECP2 H2BC3 PLAC8 RNF144B NHSL1 GJB1 STUB1 MYO1B ADGRG6 FLNA LRATD1 TEAD2 AXIN1 SERPINA3 MAML2 CDCA7
TGFBI NFIB SGPP2 ARSJ PEX6 MOB3B MROH6 SORL1 NECTIN2 ST3GAL1 UCKL1 ANKHD1-EIF4EBP3 TSPAN5 EFNA5 ARFGEF3 VWA2 LIG1 BTNL9 SLC4A4 PNKP PXDC1 COL16A1 SNTB1 PLCB4 DIP2C
PITPNM3 ZNF274 CAPN15 PTPRB FOXA1 EGFR JRK IFI44 ERN2 RASAL1 SPAG1 JAG2 MYO6 CEACAM5 DNAJC5 CAPN12 NRP1 DCAF12 KCTD15 MTMR1 ADAMTS15 ADAM19 MYO1D PLXND1 EPS8L1
AFAP1L2 MYO1C AGO2 NDUFB9 GTF3C6 CHRAC1 PKD1 PLBD1 UBE2R2 MRAP2 NT5E SERPINB1 ZNF524 CBLC ATP6V0A1 ZNF331 TRPM4 CXCR4 RBMS2 CRYBG1 TGFBR3 SPSB3 DNASE1 SEMA3E PLCH1

Down-regulated or lower (250):
BDH2, ZNF100, GGH, ZNF117, ZNF268, ZNF10, ACADSB, LGALS8, SCML1, ZNF28, CPAP, SNX21, ZNF529, HLA-F, RPL21P75, CENPF, CDX1, ZNF420, PPM1K, IFT80, ZNF137P, GPX3, ANKEF1, ALMS1, ZNF772,
AC074141.3, HLA-DMB, ZNF571, BIRC2, ZNF615, ZNF493, SNRPB2, CTPS2, TANC2, STRN, DPM1, ZNF850, MYH15, ZNF66, ABCB10, ZNF808, UGT1A6, RP11-1217F2.22, NCR3LG1, ZNF479, NOL8, OBI1, CENPE, MGAM2, RAB29,
CSAG1, ZNF350, DNAH14, KIAA1549L, GSTA4, CPVL, HACE1, SPECC1, ZNF329, ZNF613, ROCK2, CLN5, PUS7L, NAPB, FLRT3, GRK3, NOX1, RAB11FIP3, ZNF585B, DPEP1, ZNF600, YOD1, TRMT6, BORA, ATP6V1E2,
HMMR, ERCC6L2, ZNF300, BLMH, ATP11C, ZNF678, MAGEA6, SLCO2B1, ZNF736, GDPD5, SMC2, LIG4, HPGD, EXOC6B, ZNF90, ABCG2, NPSR1, ZNF638, SETX, ZNF204P, TMEM178B, UFM1, ALDH5A1, C11orf86, GPATCH11,
CNTNAP2, CNTRL, ABCC2, FABP6, AKR1C3, ZNF177, ZNF84, RP11-255H23.2, ZFP14, ZNF32, MLF1, ZNF510, ZNF841, ZNF607, ZNF486, FAM169A, MBTPS2, MAGEA2, ZNF573, HSD17B2, DIS3, SOAT1, ZNF83, SLC23A2, AADACP1,
MAGEA3, MOCS3, DHX29, TSHZ2, PELI1, DYNC2H1, TNNC2, IPO5P1, ZNF566, AKR1C1, TLCD4, ZNF107, GUSBP10, MAGEA2B, ZNF267, GALNT6, TUBB7P, ZNF724, CEP78, ZNF140, ZNF605, SLC9B2, TMEM170B, MUC17, ZNF525,
ZNF480, B3GAT1, ZC4H2, SLC7A2, NCAPD2P1, CTSL, ZNF614, WWC3, ZNF595, MAGEA12, ZNF286A, GNAQ, TMX4, WNT10A, SGK3, TCEAL8, RSRC1, ZNF550, ZNF501, RP11-15H20.8, GLS2, ZNF569, RCN1, PCLO, ZNF680,
ZNF253, ALDH3A1, DUXAP9, ZNF611, HEATR5B, ZNF260, GLB1L2, ATAD2B, KLK8, ALOX5, SNX10, PLCB1, CEP295, TRIM60P18, RP11-673E1.3, N4BP2L2, ZNF709, ZNF567, SCML2, ZNF681, TRMT10C, IL34, ERV3-1, ZNF432, ZDHHC2,
RP11-313J2.1, TCEAL9, BIVM, PSMB8, MYEF2, ZNF585A, ZNF93, RAB11FIP2, SLC23A3, CCDC50, ZNF711, MCM8, ZNF790, SRXN1, MKRN3, ZNG1E, CKAP2, ZNF577, ZNF141, TGFBR1, TMEM123, VPS13A, SCCPDH, PANX1, AKAP12,
CEBPZ, ZNF548, ZNF429, ZNF649, ZNF733P, TXLNG, CD99, RAB8B, MGME1, ZNF502, CRNKL1, BDKRB2, AKR1C2, TUT4, ZNF737, SYT13, ZNF91, PACSIN3, ZNF302, FAS, GATA2, ZNF675, SAMHD1, PRCP, FZD3

Gene list: Emergent Restricted Ig-Transmembrane Vsig GSE146311 2
Study: GSE146311
